# BRD-A19500257_geldanamycin_SKBR3_24_h_10_um

Organism: Homo sapiens
Source: Harmonizome dataset LINCS L1000 CMAP Signatures of Differentially Expressed Genes for Small Molecules
Set type: small molecule perturbation
Association: gene-small molecule associations by differential expression of gene following small molecule perturbation
Measurement: gene expression by L1000 assay

Increased expression (168):
1060P11.3 ABCA1 ABCC6 ACKR3 ACSM3 ADD3 ADGRG6 AFF1 ALDH8A1 AMPD3 ANKMY2 ANO1 ARAP2 ARG1 ARL6IP1 ATF7IP2 ATMIN ATXN1 AURKA AUTS2 AZU1 BAG3 BCL11A BLVRA C1orf54
CASP7 CCDC28A CCL20 CCNG2 CD55 CD74 CD9 CDH1 CEACAM6 CEMIP CFB CGA CHI3L1 CHORDC1 CLEC11A CLGN COL1A1 COL4A5 CPD CPS1 CREB3L2 CSRP2 CTSL CXCL13 DAB2
DENND1B DLK1 DNAJA1 DNAJB1 DNAJB9 DYNLT3 EFEMP1 EGF EGFR EGR1 EIF2AK3 EIF5A ELF5 ERBB2 ERBB4 EXPH5 F3 FDFT1 FOXF2 FTH1 FXR1 GDF15 GNA15 GNE GPNMB
GSDME GSTM3 HLA-DQA1 HLA-DQB1 HMGCS1 HSP90B1 HSPA1A HSPA2 HSPA6 HSPA8 HSPB8 HSPH1 HTRA1 IFRD1 IGF2BP3 IL6ST ITM2C ITPRID2 JADE2 JMJD6 KIF14 KIT LCN2 MAGEA12 MAGED1
MAN1A1 MATN2 MBNL2 MME MMUT MS4A3 MSMO1 N4BP2L1 N4BP2L2 NFAT5 NIBAN1 NPC2 NR3C1 NRIP3 NUCB2 OSBPL9 OXTR PDCD4 PDZK1IP1 PLAGL1 PLIN2 PLK2 PTP4A1 QKI QPRT
RAPGEF2 RGS2 RGS5 RND3 ROBO1 RRAGD SATB1 SC5D SCG5 SDCBP SEC24A SECISBP2L SERPINH1 SFRP1 SIK1 SLC2A3 SLC38A4 SLC39A8 SLC5A3 SPON2 STK26 TAX1BP1 TBL1X TBX3 TENT5A
TFPI TGIF1 TIMP3 TMED5 TOMM34 TPBG TSPAN13 UBB UBXN7 UGCG VAV3 VWA5A XBP1 XIST ZCCHC14 ZMYM2 ZNF292 ZNF91

Decreased expression (148):
ACOT7 ADIRF AGTR1 AKAP1 AKR1B10 AKT1 AMDHD2 ANPEP ANXA10 ANXA5 ARPC1B ASL ASRGL1 BHLHE41 BST2 C2CD5 CAMP CCL2 CD320 CD93 CDC25A CDCA4 CHGB CHST2 CIRBP
CKB COMP CORO1A CRIP1 CRIP2 CSRP1 CSTA CXCL5 CYCS CYP1B1 DAPK1 DCTPP1 DDX3Y DES DLD DTL DUT E2F2 ECI1 EIF4EBP1 EMP1 EPS8 EZH2 FABP4 FABP5
FCGBP FERMT1 FGFR2 FGFR4 FLNA FXYD6 GALE GAPDH GAS1 GFUS GMDS GMFB GNAI1 GPD1L GPI GPM6A GRIA2 H1-2 HBB HK2 HNRNPAB ID1 ID2 ID3 IER3
IGFBP2 IL1R2 INHBB JAG1 JPT1 KCNMA1 KLF4 KRT7 LAPTM5 LGALS4 LIG1 LOC100505650 LSR LTF LY96 MARCKSL1 MCF2L MRPL12 MRPS16 MYBL2 NASP NFIB NFKBIA NPY1R NRN1
OLFM1 OSBPL10 PAFAH1B3 PALLD PDGFRA PHLDA2 PLA2G2A PLEKHM1 PLN PMEPA1 PNP POLR2L PPA1 PPIF PRKCD PTGDS PXMP2 PYCR1 RFC2 RPS4Y1 S100A7 S100A8 S100A9 SCARB1 SCO2
SERPINE1 SFRP4 SLC1A1 SLC27A3 SLC39A14 SLC5A6 SNRPE SORBS3 SPINT2 SPON1 SPP1 TFRC THBS1 TLR4 TM4SF1 TMEM223 TMSB15A TPM1 TSPAN4 TSPO TWF2 TXNL4A VCAN
